# CPC014 MCF7 6H-BRD-K19540840-10.0

Organism: Homo sapiens
Source: Enrichr library LINCS L1000 Chem Pert
Set type: genes differentially expressed after treatment with a drug or compound
Resource: https://clue.io/

Up-regulated or higher (12):
ABI2, BATF, BHLHE40, CARMIL1, CBFA2T2, DSG2, EP400, IL25, L1CAM, NOTCH1, NPAS1, SPINK2

Down-regulated or lower (4):
- CREBBP (CREB binding lysine acetyltransferase)
- FDFT1 (farnesyl-diphosphate farnesyltransferase 1)
- RAC2 (Rac family small GTPase 2)
- PPP2R5D (protein phosphatase 2 regulatory subunit B'delta)
